Set: Etofenamate
Species: Homo sapiens
Database: Enrichr library LINCS L1000 Chem Pert Consensus Sigs
Set type: genes differentially expressed after treatment with a drug or compound
Resource: https://maayanlab.cloud/sigcom-lincs/#/Download

Up-regulated or higher (246):
MAF, LRRN3, ANK2, TRAPPC3, FTO, PIGK, SERPINA1, AUTS2, ARG2, TBC1D12, NNMT, DDAH1, LSM5, KRT23, ZFP36L1, LRRC17, NUCKS1, FMO5, GJA1, HMGCS1, ITGAV, AKR1C2, KLK3, ACAT2, G3BP1,
RPS4Y1, HEY1, AQP1, CFH, CLDN10, TMEM41B, PPP1R7, TM9SF3, TBX3, TOP2A, WWC3, SFTPA2, CAAP1, DMAC2L, IQGAP2, SNX10, ASPH, TBL1XR1, NOTCH3, VNN1, WWTR1, DLK1, LRP8, GBP1, MED7,
NOVA1, RCAN2, EXT1, MLLT11, RPN1, TMEM45A, HSD17B2, NCALD, LYN, TMEM100, GUCY1A1, LPCAT1, PLA2G4A, AQP3, CCDC86, HMGB3, SPAG16, LMO3, AHR, EGLN3, RTN1, NPTX2, INSR, TRAPPC4, FTH1,
KCNJ16, WBP1L, CHI3L2, DPY19L4, TRMT5, ABCC3, AMIGO2, CADM1, MCM6, GNMT, ATAD2, KLHL9, VDR, ADAM28, EAF2, PUF60, WEE1, BGN, CLEC7A, SERPINA6, ABHD2, TMEM165, G0S2, ISYNA1, KLK2,
COL3A1, TRIM8, ENOPH1, PID1, OLFML3, MN1, DNAJA3, HOXC6, UBE2C, CDKN2C, IDE, PLAT, DHCR24, CA2, DTX4, LGR4, CDC42, AKR1C3, TNS3, CTBP1, FRZB, MRPL13, PBX3, ACSM3, CHST15,
PRKCZ, COL4A3, CXCL14, CPE, MAOA, COBLL1, ABCC4, ARL3, NUDT4, EZR, NAV3, TXNDC9, MAP3K5, SLAMF7, TYROBP, HPGD, ST6GAL1, FGL2, LIMCH1, GOLM1, DPYSL3, EDNRB, LIMA1, CDC20, SFXN3,
CDKN2A, LCE2B, ZSCAN18, MSMO1, PJA1, KDM5D, CDC7, EIF1AY, ZNF586, NAV2, ANOS1, SRC, CBR3, TBC1D9, PRKAR2B, OSBPL10, IGFBP5, ARNT2, CPB1, AEBP1, SLC4A4, LPAR1, ACKR3, SCGB2A2, FZD5,
DAAM2, POLE2, ZBTB20, RRM1, HAT1, SIRT3, GLUD1, TIMP1, MSMB, CYP26B1, RASL11B, S100A2, LXN, ALCAM, APBB2, ENTPD1, PLIN2, RNF128, PSMA1, SNRPG, DENND1B, TBP, PTPRN2, BLNK, CXCL13,
AKR1C1, AZGP1, NKX3-1, VAMP8, MXRA5, PDE4B, GAREM1, RARRES2, SLC25A14, CKLF, DNAJC12, PLAAT4, TNC, RHOBTB3, PAK1IP1, DDX3Y, SDC1, CDC27, PLCXD1, IDO1, CD40, HNMT, HELLS, AKR7A2, MOCOS,
NVL, CCL4, TRIB2, RIN2, SMYD3, MEF2C, SC5D, TIAM1, NDNF, NTRK2, NEFH, NFIB, PTGIS, SLC23A2, MMP9, PSMB9, NCAPD3, PPP2R3C, SCRG1, CYP3A5, ALPL

Down-regulated or lower (245):
RPL14 TFPI2 ADAMTS1 RELB MOAP1 FAM222B CTSV ESR1 RAMP1 HBB ABHD17A SERF2 CTTN PIP4K2A TLR4 MYOZ2 LSS TSPAN14 CAMP BTG1 XK ZKSCAN1 TNIP1 CNR1 RARRES1
SORBS3 CNN1 PACSIN3 TGFBR2 CRYAB SLC2A3 HLA-DQA1 EYA2 SERPINB2 MX2 FAM117A AREG SNCA IL32 PHYH DES ABCC5 SPRR3 SMC1A RSRC2 UQCRH VLDLR TMPRSS11D HGS TGOLN2
ACVR1B MCOLN1 MFAP5 SERPINB1 ZNF430 SPP1 DSP CD27 PI3 CRNN POU4F1 KLK11 RNH1 FZD3 CXCL8 WAC TFF1 JARID2 VPS4B B4GALT5 MKRN1 MSX1 RFTN1 TMEM134 UQCRB
KRT13 CLIC3 MSRB2 COX6A2 SUMO3 ANXA3 ZFAND5 PDE4DIP S100A14 CYCS CDH18 TMOD1 CNOT4 NPDC1 ART3 USP7 NEUROD1 ALDH1A1 MYLIP DMTN CHMP3 RABAC1 TPM2 ZYX TMCC2
GNAS RRS1 IFITM3 DHRS2 KRT81 ECM1 DUSP8 WIPI1 TENT5A PTX3 HACD1 TGM1 CAPNS1 ALAS2 DNAJB2 ARHGAP17 FLNA IGFBP2 CANT1 SPTBN1 KRT5 SERPINE2 HSPB7 SRPX TSPAN4
SLC75A1 WDR37 E2F2 YME1L1 SEMA3B ACKR1 CDKN1A NRN1 ATP6V1G1 KLF4 HBE1 RNF6 MKRN2 CELF2 ELANE KRT6A ADH1B DKK1 IFI27 MAL DDX21 S100P CSRP1 PITX1 CDC34
TRH NOAZFP AZU1 CRYBG2 WDTC1 BRD2 B3GNT2 ZDHHC11 CFD TLK2 FAP ARL8B PELI2 SMAD7 TMEM87A LAMA3 BIN1 OPTN YPEL5 DSG3 BCL2L1 LTF PODXL KHNYN MT2A
PCBP4 TNFAIP3 STK38L KLK13 CLDN4 AKAP12 ULBP2 ETHE1 PTGS2 ITGB1 HBD OXA1L RHCG ZNF91 EIF2S3 CRISP3 CSRP2 CDIPT RRAGD PHACTR1 RPL36AL MYB PPFIA4 EDN3 RESF1
GSTP1 STAT1 HLA-DPB1 ATP6V1F FOLR1 HIGD2A EMX2 CEP57 ZIC1 PFKL TMPRSS11E TCL1A GALNT7 PRTN3 POLG METRN TARBP1 NEU1 PLSCR3 GPNMB MSLN ATP1B3 TNNC1 BCAT1 FABP4
UGCG STAM MT1HL1 REG1A GSN GYPC MICB HTRA1 KRT34 KDM3A THBS4 UAP1L1 ABI1 C2CD5 POLR2I DHPS PPP1R15A KRT19 SLC25A3 NPC2
